Gene list: CPC008 PC3 24H-vu0365114-2-10.0
Species: Homo sapiens
Database: Enrichr library LINCS L1000 Chem Pert
Set type: genes differentially expressed after treatment with a drug or compound
Resource: https://clue.io/

Up-regulated or higher (41):
- ACAA2 (acetyl-CoA acyltransferase 2)
- ADAM17 (ADAM metallopeptidase domain 17)
- AHNAK (AHNAK nucleoprotein)
- AIMP2 (aminoacyl tRNA synthetase complex interacting multifunctional protein 2)
- ANKRA2 (ankyrin repeat family A member 2)
- AP1M2 (adaptor related protein complex 1 subunit mu 2)
- ASXL2 (ASXL transcriptional regulator 2)
- ATP6V0A2 (ATPase H+ transporting V0 subunit a2)
- C11orf71 (chromosome 11 open reading frame 71)
- CASP1 (caspase 1)
- CAV1 (caveolin 1)
- CCDC25 (coiled-coil domain containing 25)
- CCHCR1 (coiled-coil alpha-helical rod protein 1)
- CD8B (CD8 subunit beta)
- CDHR1 (cadherin related family member 1)
- CROCC (ciliary rootlet coiled-coil, rootletin)
- CTTN (cortactin)
- CYP51A1 (cytochrome P450 family 51 subfamily A member 1)
- EMC7 (ER membrane protein complex subunit 7)
- ERG (ETS transcription factor ERG)
- HLA-B (major histocompatibility complex, class I, B)
- HNRNPH2 (heterogeneous nuclear ribonucleoprotein H2)
- HOMER2 (homer scaffold protein 2)
- HOXA11 (homeobox A11)
- JPT2 (Jupiter microtubule associated homolog 2)
- KLHL21 (kelch like family member 21)
- LDB3 (LIM domain binding 3)
- LINC00574 (long independently transcribed non-coding RNA 574)
- NOSIP (nitric oxide synthase interacting protein)
- OGT (O-linked N-acetylglucosamine (GlcNAc) transferase)
- OXCT1 (3-oxoacid CoA-transferase 1)
- PHKB (phosphorylase kinase regulatory subunit beta)
- PTK2B (protein tyrosine kinase 2 beta)
- RASGRF1 (Ras protein specific guanine nucleotide releasing factor 1)
- RPN1 (ribophorin I)
- SGF29 (SAGA complex associated factor 29)
- SMNDC1 (survival motor neuron domain containing 1)
- SMYD3 (SET and MYND domain containing 3)
- TBXA2R (thromboxane A2 receptor)
- UBQLN2 (ubiquilin 2)
- VAV3 (vav guanine nucleotide exchange factor 3)

Down-regulated or lower (30):
- FOLH1 (folate hydrolase 1)
- CALCRL (calcitonin receptor like receptor)
- DNASE2 (deoxyribonuclease 2, lysosomal)
- MAPKAPK2 (MAPK activated protein kinase 2)
- SOS2 (SOS Ras/Rho guanine nucleotide exchange factor 2)
- TCF12 (transcription factor 12)
- BLK (BLK proto-oncogene, Src family tyrosine kinase)
- NAV2 (neuron navigator 2)
- ERBIN (erbb2 interacting protein)
- BCAR3 (BCAR3 adaptor protein, NSP family member)
- DR1 (down-regulator of transcription 1)
- SERPINA6 (serpin family A member 6)
- GRM4 (glutamate metabotropic receptor 4)
- TARBP1 (tRNA guanosine 2 -O-methyltransferase TARBP1)
- CNOT4 (CCR4-NOT transcription complex subunit 4)
- PTPRC (protein tyrosine phosphatase receptor type C)
- RRN3 (RNA polymerase I transcription factor RRN3)
- SYPL1 (synaptophysin like 1)
- PHC1 (polyhomeotic homolog 1)
- NRP1 (neuropilin 1)
- MYL9 (myosin light chain 9)
- TM9SF3 (transmembrane 9 superfamily member 3)
- DDB1 (damage specific DNA binding protein 1)
- IL22RA1 (interleukin 22 receptor subunit alpha 1)
- ITGB5 (integrin subunit beta 5)
- DUSP3 (dual specificity phosphatase 3)
- ANXA2P1 (annexin A2 pseudogene 1)
- NRSN2 (neurensin 2)
- AMD1 (adenosylmethionine decarboxylase 1)
- RUVBL1 (RuvB like AAA ATPase 1)
